# TMEM98

Organism: Homo sapiens
Source: Harmonizome dataset CM4AI KOLF21J CRISPRi Gene Perturbation Atlas
Set type: gene perturbation
Association: gene-gene perturbation associations by differential expression of gene A following perturbation of gene B
Measurement: gene expression by RNA-seq

transmembrane protein 98. This gene encodes a transmembrane protein. A missense mutation in this gene result in Nanophthalmos 4 (NNO4). Alternatively spliced transcript variants encoding the same protein have been found for this gene. [provided by RefSeq, Sep 2014] (NCBI Entrez Gene Database, 26022)

Increased expression (212):
IRF7, SPANXB1, CD5, KLRC2, CYB5R1, ALB, GOT1L1, LRRD1, DNAJC5B, ZNF500, BNIP1, ENPP7, HRH2, CLDN2, RHOXF2, OASL, CDX2, SECTM1, IFI27L2, TBX20, ZNF98, NTRK1, SBK3, SERPINA10, IGFL2,
BTN1A1, SSTR5, C19orf67, HCRTR2, TRPV5, RAPSN, NCKAP1L, BSX, ZNF556, GNAT3, MS4A14, NEU4, RSPO2, CELF3, FABP1, PNMA5, QRFPR, CDKN2B, CSTL1, PDE7B, PAX6, FETUB, SH3BGRL3, MOGAT3, CHRD,
H4C14, IQCF1, MYPN, WNT16, DOK2, MYL10, LY6K, DYNLRB2, GATA3, OR7D2, FAM240A, ZNF526, PROP1, ARMH2, H2BW2, MINAR2, SEPTIN11, SEPTIN5, ALPG, H1-6, GNGT2, ERVW-1, CES4A, DLK2, PRG3,
GPR85, MYH13, RTF1, TFEC, TLR6, NHLRC4, SCRT2, GOLGA7B, CBLN3, PSAPL1, CD48, KLRF1, CFAP45, LRRC72, FRK, TARM1, C9, SAA1, SAA2, SASH3, CCR3, EXOC3L4, ZNF257, VSX2, KCNE4,
MS4A7, WDFY4, TMEM185B, PGR, TCF21, ZKSCAN8, IBSP, CDH17, CHRFAM7A, ABCA10, CROCC2, SMIM1, AUTS2, PATE2, PATE1, CHRM4, PXT1, USP17L2, PLGLB1, CABP7, TFAP2A, DDI2, HUS1B, ALDH3B2, ISL1,
AUP1, SHISA8, GPR119, VWA3A, C16orf78, FSCB, A3GALT2, GFRAL, AKR1B15, CLIC3, C8orf89, P2RX3, STK38L, LHX2, ANKRD2, RLN3, SPACA5, RTP4, PNLDC1, CYBRD1, EPHB3, GOLGA8T, TLDC2, SORBS2, SMCO3,
SPACA7, NAA11, VSX1, TAS2R19, PRDM13, C21orf140, DNAJC22, CHST5, BCL2A1, PRSS21, CIB3, CEACAM21, NKX6-2, SLC38A11, CLEC1A, DCT, SDSL, GEMIN8, TMPRSS15, LHX9, SGMS2, ASCL3, MS4A6A, OR5A1, NPR3,
SERPINB2, APOA5, NEUROD1, ICAM2, CHIT1, PNCK, SMIM11, NXPE2, USF2, ACY1, ZNF575, TMEM225B, RAMACL, ANXA9, IGSF9, ZNF718, NDUFA12, SLC16A7, SVEP1, CLDN19, SEMA6D, UFSP2, RAP1B, RABGGTB, SUGCT,
HSD17B2, MATN4, ITPKB, BEGAIN, PLXNA3, LHX4, NCKAP5, GDI2, ZNF700, SYCE2, ANXA7, IQGAP3

Decreased expression (95):
ANTKMT, SLC46A3, IGFL4, HYAL3, GJA10, SCAPER, TNFSF13, TRPV2, XKRX, CLCN7, MYL5, EVPL, NWD2, SSH3, MEIG1, BMP4, NPPC, PALB2, NPAP1, TTLL13, CZIB, PRDM6, C2CD3, FOXI3, PIK3AP1,
NPNT, MSX2, C3orf80, TFPT, EIF4A2, TINF2, FPR1, NTRK2, SIX1, ACADL, TMEM156, CLEC4C, CSPG5, SERPIND1, CCNA1, SPINK9, UBQLNL, EXOSC10, IFI35, CXCR2, CDHR5, ANKS4B, JSRP1, CCDC184, EPX,
GSK3A, PRAP1, VIPR1, PRCD, GEMIN7, GOLGA8M, C10orf105, DRC1, GPRC5D, WWP2, ZNF800, POU5F1, TMEM106B, CLBA1, LGR4, GFPT2, METTL27, PROKR2, OAZ1, RLIM, PPIP5K2, PRMT8, TMEM98, ATP5PD, PRKD2,
JAK3, MYCBPAP, HGF, PIH1D1, TLCD3A, FMO3, C1QTNF1, SCN2A, BKGD, OLFML2B, ATP1B1, ZNF480, INTS3, COLEC10, NPB, PCF11, C4orf46, ATP6V1E2, NRP2, CREB1
